Organism: Homo sapiens
Source: Harmonizome dataset Tahoe Therapeutics Tahoe 100M Perturbation Atlas
Set type: drug perturbation
Association: gene-drug perturbation associations by differential expression of gene following drug perturbation
Measurement: gene expression by RNA-seq

Increased expression (100):
PDE4D CD55 VIM TPT1 RPS6 GAPDH HSP90AA1 PDE10A CDH13 FTH1 RPL26 PSD3 RPL37A PDE3A RPS12 TNFAIP3 COL5A2 DPP10 RPL31 RPS8 TMSB10 PM20D1 RPS3 PTPRM PITPNC1
FTL RPLP1 RPS19 RPS23 RPL35A ENO1 FN1 RPL12 PRKN EEF2 NALF1 PDLIM5 RPS17 P3H2 MAP7 RPL19 ABL2 RPS27A RACK1 RPL11 RPL9 RPL7A ATP2B1 DST BASP1
PTMA PLCB1 B2M RPL37 CYP1B1 SH3KBP1 RPS29 ADARB2 RPS27 RPS24 RPL23 IFIT2 ANXA2 SQSTM1 RPL36A RPS14 RPS4X RPLP2 KYNU HSP90B1 EXT1 RPL36 RPLP0 ZC3HAV1 SMOC1
IMMP2L LSAMP LDHA MAML3 SPOCK1 FNDC3A SMAD2 RPL34 PLEKHA5 AGAP1 RPS25 HERC4 AKAP13 LOC102724023 RPS13 FMNL2 NAP1L1 PKM NR3C1 RPL35 SRRM2 RAD51B AGTPBP1 TTC28 AUTS2

Decreased expression (100):
NAMPT, EFNA5, RTN4, NEK7, HSPA5, TFPI2, TXNRD1, CXCL8, OGA, MDM2, CENPF, TOP2A, GRAMD1B, GPRC5A, ASPM, ELL2, USP3, IGF2BP3, STARD4, ANLN, ANKRD28, MFF, AVL9, WDFY2, ARHGAP29,
SUCO, BRWD3, ERO1A, AGFG1, NUP58, AKT3, ZFC3H1, ECT2, DDX3Y, BTAF1, ATP13A3, ITGB1, TAF1D, MKI67, PPFIBP1, ERRFI1, SERPINB2, GDA, CDK17, HYCC2, WDR45B, TM4SF1, RBMS2, CFLAR, PTPN12,
PDGFA, NRCAM, RBM39, SRPK2, KIF14, LPGAT1, UBA6, CDH11, NCKAP1, PTGR1, FAM13A, POU2F1, SLC2A3, MAP3K2, RAI1, SPAG9, COG5, PHIP, LIMCH1, NBAS, CRIM1, ADAM9, DPY19L1, CENPE, PRKACB,
SPRED2, SFPQ, FLNB, GPAT3, ADAM17, DPYD, TPD52, TPX2, DIAPH3, BIRC2, MIS18BP1, TGFBI, TMX4, TM9SF3, PUM2, PJA2, XPO1, CEP170, TAX1BP1, MON2, CARD16, PSME4, WDR26, NDUFV2, SRP54

Gene list: TAK-901_NCI-H460
TAK-901 perturbation in NCI-H460 cell line (Tahoe Therapeutics)
